Compound: propofol
Species: Homo sapiens
Database: DSigDB
Evidence: expression signature from Connectivity Map microarrays

Up in MCF7 cells (54):
AKIP1, ATF3, BHLHE40, DDIT3, DDIT4, DDX60, DUSP1, EGR1, FOS, H2AC7, H3C1, H3C10, H3C11, H3C12, H3C2, H3C3, H3C4, H3C6, H3C7, H3C8, H4C1, H4C11, H4C12, H4C13, H4C14,
H4C15, H4C16, H4C2, H4C3, H4C4, H4C5, H4C6, H4C8, H4C9, IFI27, IFI6, IFIH1, IFIT1, IFIT2, IFITM1, IFITM2, IRF1, IRF9, ISG15, JUN, KLF6, MAFF, NUAK2, OAS1, OAS3,
OASL, PMAIP1, RIGI, TNFAIP3

Up in PC3 cells (2):
ATF3, OASL
